Gene list: GSE168797 4 V 5 CANNABIDIOL HUMAN
Species: Homo sapiens
Database: Enrichr library RummaGEO DrugPerturbations 2025
Study: GSE168797
Set type: genes differentially expressed after treatment with a drug or compound
Resource: https://rummageo.com/

Up-regulated or higher (268):
UBAP1, POMC, PSMB7, NABP1, PLA2G4C, CARS1, RAB6A, ALLC, SINHCAF, ZNF765, ITPRIP, FICD, LZTFL1, TRIM25, JOSD1, TCEAL5, GALNT12, CCDC71L, APOL2, SSR4, GRB10, TUT7, NFKBIA, LGALS8, ZFAND5,
RTCA, POLR3C, WASHC2C, MCTP1, ZBTB21, XIAP, ZNF461, NBR1, CCN3, ARF4, PRXL2C, UGCG, ZXDB, YIPF5, CREB3L4, BET1L, HCAR3, KLF18, ZNFX1, DUSP5, UBXN4, NME5, IRAK2, MOSPD1, PGAP4,
ZNF26, TRIML2, POLR3F, ZNF333, ABHD3, DERL1, OASL, PLIN2, HMOX1, RND3, NFX1, MED8, LOXHD1, SH3GLB1, TNKS, IFIT3, ZNF550, DDX56, CRYBA4, FBXO32, TANGO2, UTP25, RHCG, STX4, GDE1,
ARMCX3, GOLGB1, ZSWIM8, VEZT, GHITM, TNFRSF10A, CPT1A, EMC4, CSTB, HDAC9, GPANK1, DNAJB9, ALKBH3, GRN, FNDC3A, KRTAP4-4, SRXN1, STPG1, PYROXD1, CLCN7, ATP6V0D2, SRPRB, NSMAF, ACBD3, GOLGA3,
LARP1B, PACC1, JMY, SERP1, CLMP, CHAC1, TIRAP, PGM3, NRAS, SEC13, LHFPL2, RAI14, DHDDS, HABP4, ERN1, ADGRF4, SUCO, CTSL, STX5, PRDM16, TMEM33, TRAF3IP2, RRAGB, MTHFD2, MINDY3,
CHFR, LONRF1, TMEM167B, DLGAP3, TNFRSF9, TDP2, SRPRA, SPIRE1, WBP2, MANF, RAB5A, FLCN, GARRE1, RNF181, SERINC5, AAK1, SERPINB8, PKN1, ANXA7, OPTN, CYB5R1, PARM1, CCDC167, ITGA2, ALG12,
GFPT1, RNF7, CEBPG, HSPA9, CD68, DDX10, MRPL45, CD40, MYCT1, APOL6, TPRX1, TNFAIP3, ITM2C, PPP2R2C, ASNS, IFI16, ATF4, TMEM225B, UAP1L1, NDRG4, SEC23B, ADAM17, NR0B1, XPOT, PTP4A3,
NAV2, SLC6A6, PLTP, PICALM, SP100, UNC5D, ABHD4, LTAP1, GCNT3, RUFY2, STC2, RRAGD, SEC24D, HKDC1, WIPI1, CYSTM1, PIWIL2, TPT1, SLFN5, STX6, MAPK8IP2, CREB3L2, IL36B, ZNF277, ISG15,
SARS1, LURAP1L, CERS6, TVP23B, NPLOC4, FOLR3, EDEM1, ZNF329, SGTB, NFKB2, BEND4, KLHL24, H2BC15, OCIAD2, ERO1B, SEC61G, ZSCAN10, MAPK6, HLA-E, SCPEP1, CPXM2, ECPAS, ABLIM3, PIP4K2C, CD300A,
SPRR3, ASPG, ZNF367, DNAJC25, SLC20A1, POPDC3, SQSTM1, RLIM, WDR45, SSR2, SETX, IBTK, TCEAL7, PSMA6, OSBPL2, OGFOD1, PNMA6E, PNLIPRP3, VDAC2, NQO2, DDX60L, TBL2, MX1, CLIP1, RABGGTB,
JAGN1, CDYL, H2BC4, SFTPA2, IL32, TREM1, UFM1, PSMA5, HEXA, SELENOS, TXNDC11, SLC16A6, CYP1B1, SLAMF7, EIF2AK3, NOP2, VAT1, ST6GALNAC4

Down-regulated or lower (393):
PARD3, FGFR4, ILF2, NKAIN3, CENPE, FN1, FKBP1A, PDE10A, UPK1B, H2AZ1, CYP2S1, PADI2, APEH, DNAJC9, UNC5CL, MYCBP, MALT1, CARHSP1, PDLIM1, MTSS2, EFEMP1, PTTG1, NDC80, NCAPH, CHML,
ATP6V0E2, LMNB1, CAVIN2, PRSS23, KCTD3, PIGQ, ST6GALNAC1, BLM, KNTC1, ESPL1, NRXN3, SKA1, TRIP13, ADARB1, INTS13, CRTC1, NTRK3, SYT12, NCAPD2, TRIM6-TRIM34, ADAM9, CAV1, PFKL, KIF22, CPSF6,
COX11, ZWILCH, NIBAN2, HNRNPA2B1, CNN2, HSD17B10, HMGB2, TSPAN14, SGO1, ARHGEF39, ATP5F1A, PAICS, ADAM15, TUBG1, RPL7A, SLC44A2, TROAP, ABCC4, TFAP2C, ITGB4, FBF1, TBCD, IVNS1ABP, CDCA3, UBAC1,
SLC2A3, DCPS, DTYMK, BUB1B, PROCR, TYMS, MTMR11, CENPF, KRT8, SMC3, DPYSL3, ACIN1, AFAP1L2, RECQL4, PDLIM2, HLTF, ELOVL2, ARSJ, PARPBP, PKP2, TRAP1, CCDC198, RAD21, ITGB1BP1, HMGN2,
ARHGAP11A, COL5A1, AP2B1, MUC5AC, KRT18, MPHOSPH9, LMO4, HTATSF1, TOP2A, TMEM107, CASKIN2, ELFN2, PTOV1, NUMA1, YWHAB, CCAR2, AURKB, RNF19A, PARVA, TPM4, LLGL2, KCNK5, MYH10, CLSTN1, DEPDC1,
MORC4, SMPD4, SFRP4, RNF43, NUP62CL, NREP, TM4SF4, MMP24, S100A3, RAB23, KIF11, KIFC1, NUP85, DLGAP5, BCAM, PTPRA, PLK1, PSMD10, ATP5PB, HMMR, CKAP2, SUCLG2, SNRNP25, UPK3B, FSTL3,
GRB14, HAUS5, CADM1, PRICKLE2, AP2A2, KIF18B, HACL2, HEXIM1, ECHS1, ANKRD2, ST6GAL2, FBLN1, FKBP3, SF3B3, AKT2, RRM2, CKAP5, GPS1, CDC42EP3, TICRR, MELK, MPG, KIF20A, MYL6, KIF14,
PDHA1, SPINK6, CDK6, SLFN13, COG4, PER1, PGAP1, EGLN2, CEP78, HOXB6, ANLN, SPDL1, IQGAP3, LGALS1, ECT2, PRC1, ANXA13, SLC39A10, SLC4A8, PHF19, KIF4A, FAM120A, IDH2, LDHA, RACGAP1,
TUBB4B, C5, SHCBP1, TPX2, APLP1, UBAC2, RGS3, STIL, SPAG5, TRIM28, CCNB2, CCDC85C, IRS1, COQ9, CDCA2, XRCC5, XRCC1, NEIL3, PRKCSH, TIMELESS, JMJD8, TP53I11, ECE1, CAPNS1, KHSRP,
AURKA, HMGCLL1, DOK4, TACC3, DEGS2, PPP2R5D, NUP160, CIP2A, STMN1, C1QTNF6, UBA1, GNG12, HNRNPL, ROGDI, ARF5, NEURL1B, LARS2, CDK1, AKR7A2, RBBP8, H1-0, MATN2, CPLX2, SHMT1, PRAME,
ERC2, PBK, CIC, PIMREG, DMPK, UXT, TUBB, FKBP10, TUBA1B, CKS1B, SMC4, NUF2, TMEM109, SMYD2, WWC1, NSD2, C21orf58, PI4KA, CDC25C, TMEM184A, PTMS, SUSD2, MIS18A, SKA2, MKI67,
PLP2, PLOD2, TMPO, BAAT, NCAPG, PDE1C, SH3D19, PGAM4, RBBP7, SFPQ, ADD3, GTSE1, NIN, CCNF, KPNA2, CCND3, LAS1L, SELENBP1, PLCB3, PALLD, HIP1, COPS6, CALM3, INCENP, VANGL1,
CEP55, RAB33B, FBXO5, NT5DC2, FOXM1, EPB41L4A, USP22, FBXO43, C12orf75, ICMT, NUDT15, CLN6, WWTR1, ATP5F1B, HNRNPUL1, NUSAP1, CHD3, PLXNB1, KIF20B, SDHA, FANCD2, HNRNPUL2, SSRP1, CNTN1, RBMX,
HJURP, MFGE8, PRR11, TAGLN2, FGFR3, FANCI, PI4K2B, PPM1G, ACLY, CLTCL1, CENPN, MSRB3, FBN2, KIF23, EXOSC9, CCDC80, S100A10, AKT1, CMIP, TIPE1, ZWINT, CDKN2C, SMC1A, TFDP1, MPIG6B,
PRPS2, CTIF, PLS3, EPB41L2, PDE8B, PTMA, CCNA2, TUBGCP3, SYT13, SNRPE, MISP, ASPM, PLEKHG3, TPI1, CENPA, CAMK1D, SGO2, BIRC5, ARL6IP1, MALL, HIRIP3, KNL1, XRCC6, POLR2A, ANK1,
SUV39H1, CRYZ, SACK1D, PRPS1L1, PKM, CDC20, FANCG, SSX2IP, TPM2, KIF12, SLC27A2, SREBF1, SUGP2, GALNT2, RHPN2, RFC5, UQCRH, GALNT1
